Silenced gene: TBRG1
Species: Homo sapiens
Database: CM4AI KOLF21J CRISPRi Gene Perturbation Atlas, Harmonizome

Up-regulated genes (239):
NRTN ZSCAN30 VEZF1 HNRNPR TMEM150A OR51B5 SLC26A2 PGAP2 CHRNB3 OR51G2 DHX38 BFSP1 OR6B1 H2BW1 PDE7B NOX3 LCNL1 SLC28A2 PTPRH RGPD6 ALG10B CLXN CYB5R3 TMPRSS11F LGALS4
CLEC4C NABP1 SFTA2 MAMDC4 CASR ROPN1B PTGFR FAM90A12 GATA6 SAMD5 MUC5AC CYP26A1 FPR1 TCF7 TEKTL1 CHCHD6 GFPT2 GLOD5 MISP SRPK3 PPP1R11 ANKRD53 SF1 SLC30A10 PRR14L
S100B PCDHGB3 NELFB DAD1 AQP1 FSBP SDR9C7 APEX2 CATSPERT KCNS1 GOLGA6B MAPK8IP2 IFNK RGS4 IL21R LVRN CCDC77 PAG1 CEP57 OR52H1 RIPPLY2 MMP10 REEP6 TNFAIP6 PRELP
CXCR6 ZG16 GSC NUTM2F C1QTNF1 KASH5 HCRTR2 ZNF593 C2CD4A SULT1C3 METRNL GJB4 CLEC18B TAS2R41 CHCHD1 DLX4 NTRK2 VWA3A CTSS GUCY2D CES2 CAPN9 FNBP1L GOLGA6D MYO16
CSNK2A2IP CDKN2B MYF6 DCT TTBK1 CRYGN PCDHB4 SMIM22 CRYGB CERKL AP1AR C5AR2 PJA1 PCDHB1 FGF16 FCMR PCDH11X PRODH2 NUTM2B SPATA4 SLC39A4 TGM4 RNASEH1 RSL1D1 LYPD6B
STK31 HIC1 ACTL10 ACTL7A EIF3CL PCYT1B ARHGAP1 COX4I2 CER1 EBF4 USHBP1 EN1 SPATA22 SPDYE10 ZFP92 CD80 ZNF181 SMPD3 TRIM50 GRIK2 MIEN1 GLUD2 CYP20A1 GMNC ZZZ3
CD300E ZNF726 DNLZ TSGA13 ESPNL GNB4 SAMD11 PTTG2 ZC3H13 AMN F7 PIK3C2G GSTT2B GDNF MYOM2 TBC1D21 PPP1R12A ZNF267 PXMP4 SLC5A11 MMP1 ATP1B3 EFCAB12 NWD1 UBAC1
BLOC1S6 ANKRD2 BZW1 AMBN TCIM SLFN11 B3GNT4 HNRNPAB CCR6 EPCIP MORF4L2 VASH2 TDRD9 RGS11 GP5 PREB ELOVL2 MGP TTC36 HNF1A GGT5 NMBR PLEKHB1 RRAD STK4
FAM240A PKHD1L1 ZNF804B SLC6A7 MIER2 TMEM271 IFITM10 SLC23A3 YLPM1 SOX1 HMGXB3 GPD1 ITGB1 SLC38A3 E2F1 CHRND NR4A3 CHAT ZCCHC24 INSM1 DUSP6 CPLX1 ARL13A KRT15 ACKR1
NIPAL4 DSG1 TMIGD1 OR52P1 TLR6 ACSS2 TBPL2 FBXL3 CDHR5 SLCO2B1 RASL11A SLC22A5 MXD3 LRRK2
